Gene list: Clotiapine
Species: Homo sapiens
Database: Enrichr library LINCS L1000 Chem Pert Consensus Sigs
Set type: genes differentially expressed after treatment with a drug or compound
Resource: https://maayanlab.cloud/sigcom-lincs/#/Download

Up-regulated or higher (250):
ACADVL, ACAT2, ACOX2, ADA, ADAM15, ADAMTS5, AGT, AHCYL1, AHNAK2, AK4, AKAP1, ALDH1A3, ALDH1L1, AMDHD2, AMIGO2, ANPEP, ANXA3, ANXA9, AP2A2, APOD, ASL, ASS1, ATMIN, ATN1, ATP11B,
ATP1A1, AZGP1, BAG1, BAG6, BEX1, BNC2, BSG, BTK, C4BPB, CA12, CA9, CAMK1, CAMKK2, CCNL2, CD151, CD302, CERS2, CES1, CHI3L1, CLASRP, CLEC3B, CMPK1, CNN1, COL6A1, COL9A2,
COX7A1, CPM, CREB3L1, CRIM1, CSK, CXCL2, CXCL3, CYCS, DACT1, DENND1B, DEPP1, DHPS, DMPK, DNM1, DUOX2, EHD2, ELF3, ELOVL6, ENO2, ENTPD6, EPS8, EPS8L2, ERBB2, ETFB, EXOSC4,
FGF1, FHL2, FHOD3, FLOT1, FSCN1, FSD1, FSTL3, FXYD6, FZD1, GAA, GABRP, GDPD5, GLS, GLUL, GNAI2, GOLGA8A, GPI, GPR183, GPX1, GRAMD2B, GSDMD, GSDME, GSTP1, HAPLN1, HGS,
HMGCS2, HNMT, IER3, IFRD2, IL32, INSR, IRF8, ISLR, ITGA10, ITGA7, ITGB4, KCNN4, KDELR1, KLF6, KLF7, KRT14, KRT17, KRT23, KRT5, KRT7, LAMB3, LAMC2, LEPROT, LGALS4, LMNA,
LOXL1, LPL, LRRC41, MAB21L1, MAN2C1, MAOA, MAPK1IP1L, MARCKS, MCTP1, ME3, MEX3C, MGAT4B, MGLL, MME, MMP19, MPDU1, MSL1, MTG1, MUC1, MVP, MYBL2, MYBPC1, MYC, NACC2, NCAM1,
NDUFS8, NDUFV1, NES, NFKB2, NPDC1, NUP62, OLFM4, OPHN1, ORM1, OXTR, PAK4, PBX3, PDE4B, PDLIM7, PER1, PKN1, PLA2G2A, PLAGL1, PLEKHJ1, POMGNT1, PPA1, PPP1R14B, PPP4R1, PRMT1, PROM1,
PSCA, PSTPIP2, PTX3, PXN, PYGB, RALGDS, RASSF2, RASSF4, RBP4, REEP1, RGS1, RHOBTB3, RIMS3, RNASE1, RUNX1T1, SAT1, SBF1, SCD5, SDC2, SDC4, SERPINA3, SERPINE1, SERPINF1, SFXN3, SGSM2,
SLC17A9, SLC25A37, SLC25A6, SLC26A2, SLC4A2, SLC4A4, SLC67A1, SLC6A8, SMYD2, SOCS3, SOD2, SOD3, SORBS2, SORBS3, SOX9, SPATA20, SPINK1, SPRY2, SRPX2, STEAP3, STK10, STMN2, SULF1, SYNPO, TAGLN,
TARP, TFF2, TGM2, THBS1, TICAM1, TM4SF1, TOMM20, TPM2, TRIB1, TRIM28, TRIM29, TRIP10, TRMT1, TSPAN5, TTR, TUBB3, TWIST1, UQCRC1, WSB2, YBX3, YWHAE, ZBTB18, ZC3H12A, ZFP36, ZYX

Down-regulated or lower (245):
MAP7, TUFT1, CTH, TTK, RRAS2, FBXO3, CRIP1, SEL1L3, AFF1, STIMATE, CHEK2, WFDC2, COL15A1, FLRT3, PSMB9, CYTL1, FNBP1L, IDI1, DDIT4, IGFBP5, ASNS, HLA-DPA1, USP1, CEP55, CHST15,
TARDBP, ADA2, CHCHD7, DNAJB9, RYBP, CD9, SP140L, VRK1, CLIC4, TENT5C, ANKHD1, TFF3, LGR5, EPCAM, MYOF, EDNRB, CYBA, PHF20, PPARG, LRRC17, YTHDC2, TFPI2, ALCAM, FOXJ3, STAM,
ST13, RIT1, MXRA5, HBB, CACYBP, SUV39H1, MAPK1, CXCL5, S100A8, PLEKHA5, MOAP1, AKR7A2, NTS, OSR2, EHF, HMGCR, SVIL, LSM8, ADGRG2, HLA-DQA1, HSPH1, TOX, EIF5, MTERF3, ZBED8,
P2RX5, AGR2, QPCT, DTL, ATP6V1E1, EGFL6, ARHGAP32, PLAAT4, POLB, CD79A, COMMD3, TMPO, NSDHL, GAL, GLA, TRAPPC4, BAG3, CXCL12, UBR7, SMC2, SEL1L, GLIPR1, GULP1, ARMCX2, HOXC6,
ESR1, SLC7A8, XBP1, FSTL1, CXCL11, NEK2, RCOR1, EIF1B, APOBEC3B, GNAS, TPBG, SLC31A1, FANCI, ODC1, TPSAB1, STXBP6, TACSTD2, PHTF2, SLC1A4, LRIG1, GLCE, ZSCAN31, NKX2-2, MICB, TOB2,
SCAND1, NELL2, SPINT2, FCN1, CD55, TKTL1, EZH2, CTNND1, CKS2, MNAT1, PTK2, ADGRG6, PPBP, PLSCR3, CAB39, HLA-DMA, ITM2C, UBQLN2, WIF1, SPEN, LMO2, LPAR1, GALNT3, LRIF1, ALDH1A2,
IKZF1, NEIL3, IGF2BP3, EAPP, BET1, NUSAP1, KLHL9, RRS1, FZD5, HERPUD1, ERP44, COCH, PSMD5, TBPL1, CDK2, PTGS1, SEC61B, COBL, ARG2, NR0B1, PPWD1, DDHD2, ABCG1, EIF2AK3, MAFB,
PLXNC1, ESRP1, DDX10, HLA-DRA, FGF13, MKLN1, YME1L1, TYROBP, PCP4, GRIA2, GJA1, AQP3, NEMP1, GINS2, HSPA6, NDN, FKBP14, LAMP5, PCSK1, PTH2R, GALC, FOXA1, NR3C1, LYZ, MOB4,
SST, HLA-DMB, ITGAE, JARID2, PDE8A, PTPN13, MNDA, ARHGAP25, GNG11, IFI27, ARHGAP29, GALNT12, DHRS2, DDIT3, CEBPB, C2CD5, EXT1, HLA-DQB1, NR2F1, TMEM41B, CDKN2A, KRT10, EIF2S2, CDH1, SLC7A11,
KDM6A, HMGCS1, F2RL1, IFI6, ALOX5, POLE2, TNC, CEMIP, CGGBP1, MEIS1, MELK, MAN2A1, TPD52, COL5A2, CD36, CHAC1, S100A10, COL14A1, BMI1, CENPU
